Organism: Homo sapiens
Source: Enrichr library LINCS L1000 Chem Pert
Set type: genes differentially expressed after treatment with a drug or compound
Resource: https://clue.io/

Up-regulated or higher (49):
AASS, ABCF2, ADCY2, AKR1B1, ALPK1, APOE, CCND2, CEP104, CNOT4, COL4A3, COPS8, CRYGB, DCAF8, DDB2, DGCR6L, DNM1L, DYNLT3, ELOVL6, FBXO9, FOXC2, FSD1, GNL3L, GRIK1, ITGB1BP1, ITGB3BP,
ITIH4, KATNA1, KLF9, LMO4, MAP7, MOCS2, MPP3, NPEPL1, NR1H2, P4HA2, PCBD1, PKLR, PPFIBP2, PPIA, PPP1R14B, PRKG1, REEP4, TAFAZZIN, TBC1D1, TCP10L3, UBQLN2, WASHC3, YME1L1, ZNF10

Down-regulated or lower (23):
DICER1, ARPP19, CGREF1, DHX9, EHD2, BICD2, ANKRA2, CD6, FMO2, ADA, AVP, C6orf62, ATP9A, EHD1, CRB1, ATXN7L1, NTRK2, DENR, DEPDC5, AKR1C1, DHRS12, CHIC2, ZSCAN18

Gene list: CPC006 A375 24H-BRD-K89329876-40.0
